Gene list: SR-95531-4820
Species: Homo sapiens
Database: Harmonizome dataset CMAP Signatures of Differentially Expressed Genes for Small Molecules
Set type: small molecule perturbation
Association: gene-small molecule associations by differential expression of gene following small molecule perturbation
Measurement: gene expression by microarray

Increased expression (96):
- ACOXL (acyl-CoA oxidase like)
- ADRA1A (adrenoceptor alpha 1A)
- ARMCX4 (armadillo repeat containing X-linked 4)
- ARVCF (ARVCF delta catenin family member)
- BAZ1B (bromodomain adjacent to zinc finger domain 1B)
- CACNB1 (calcium voltage-gated channel auxiliary subunit beta 1)
- CACNB2 (calcium voltage-gated channel auxiliary subunit beta 2)
- CCDC57 (coiled-coil domain containing 57)
- CD8B (CD8 subunit beta)
- CDH8 (cadherin 8)
- CLTB (clathrin light chain B)
- CNPY4 (canopy FGF signaling regulator 4)
- COL14A1 (collagen type XIV alpha 1 chain)
- COLGALT2 (collagen beta(1-O)galactosyltransferase 2)
- CRKL (CRK like proto-oncogene, adaptor protein)
- CSHL1 (chorionic somatomammotropin hormone like 1)
- CTSO (cathepsin O)
- DAPK2 (death associated protein kinase 2)
- DCAF4 (DDB1 and CUL4 associated factor 4)
- DDR1-DT (DDR1 divergent transcript)
- DICER1 (dicer 1, ribonuclease III)
- DLX4 (distal-less homeobox 4)
- DRD2 (dopamine receptor D2)
- DSPP (dentin sialophosphoprotein)
- EBF2 (EBF transcription factor 2)
- ELL (elongation factor for RNA polymerase II)
- ELL2 (elongation factor for RNA polymerase II 2)
- F5 (coagulation factor V)
- FABP6 (fatty acid binding protein 6)
- FER1L4 (fer-1 like family member 4 (pseudogene))
- GPLD1 (glycosylphosphatidylinositol specific phospholipase D1)
- HAO2 (hydroxyacid oxidase 2)
- HGF (hepatocyte growth factor)
- HPGD (15-hydroxyprostaglandin dehydrogenase)
- IBSP (integrin binding sialoprotein)
- IFNA14 (interferon alpha 14)
- IFT54 (intraflagellar transport 54)
- INHBA (inhibin subunit beta A)
- IQCK (IQ motif containing K)
- ITIH2 (inter-alpha-trypsin inhibitor heavy chain 2)
- KMO (kynurenine 3-monooxygenase)
- KSR1 (kinase suppressor of ras 1)
- LDB3 (LIM domain binding 3)
- LEFTY1 (left-right determination factor 1)
- LILRA1 (leukocyte immunoglobulin like receptor A1)
- LLGL1 (LLGL scribble cell polarity complex component 1)
- LRRC17 (leucine rich repeat containing 17)
- MAP1A (microtubule associated protein 1A)
- MAP4K2 (mitogen-activated protein kinase kinase kinase kinase 2)
- MAPK14 (mitogen-activated protein kinase 14)
- MMP3 (matrix metallopeptidase 3)
- MRAS (muscle RAS oncogene homolog)
- MRC2 (mannose receptor C-type 2)
- MTSS1 (MTSS I-BAR domain containing 1)
- MUC8 (mucin 8)
- MYLK (myosin light chain kinase)
- NFX1 (nuclear transcription factor, X-box binding 1)
- NPPA (natriuretic peptide A)
- PAX8 (paired box 8)
- PCNX1 (pecanex 1)
- PIK3CD (phosphatidylinositol-4,5-bisphosphate 3-kinase catalytic subunit delta)
- PRKCA (protein kinase C alpha)
- PRM2 (protamine 2)
- QTGAL (queuosine-tRNA galactosyltransferase)
- R3HDM1 (R3H domain containing 1)
- RABGAP1 (RAB GTPase activating protein 1)
- RASAL2 (RAS protein activator like 2)
- RBFOX1 (RNA binding fox-1 homolog 1)
- RCAN3 (regulator of calcineurin 3)
- RCVRN (recoverin)
- RGS12 (regulator of G protein signaling 12)
- RIMS2 (regulating synaptic membrane exocytosis 2)
- ROCK2 (Rho associated coiled-coil containing protein kinase 2)
- RUNX1 (RUNX family transcription factor 1)
- SAMD9 (sterile alpha motif domain containing 9)
- SLC11A1 (solute carrier family 11 member 1)
- SLC24A2 (solute carrier family 24 member 2)
- SLC2A5 (solute carrier family 2 member 5)
- SMG7-AS1 (SMG7 antisense RNA 1)
- SPOCK2 (SPARC (osteonectin), cwcv and kazal like domains proteoglycan 2)
- ST3GAL6 (ST3 beta-galactoside alpha-2,3-sialyltransferase 6)
- SVIL (supervillin)
- SYNDIG1 (synapse differentiation inducing 1)
- TFEC (transcription factor EC)
- TJAP1 (tight junction associated protein 1)
- TMPRSS15 (transmembrane serine protease 15)
- TRD (T cell receptor delta locus)
- TRMO (tRNA methyltransferase O)
- TUBA4B (tubulin alpha 4b)
- VCL (vinculin)
- VPS16 (VPS16 core subunit of CORVET and HOPS complexes)
- VPS45 (vacuolar protein sorting 45 homolog)
- XAF1 (XIAP associated factor 1)
- ZNF440 (zinc finger protein 440)
- ZNF484 (zinc finger protein 484)
- ZZEF1 (zinc finger ZZ-type and EF-hand domain containing 1)

Decreased expression (99):
- ADAM15 (ADAM metallopeptidase domain 15)
- AKTIP (AKT interacting protein)
- ANKRD27 (ankyrin repeat domain 27)
- ASAP1 (ArfGAP with SH3 domain, ankyrin repeat and PH domain 1)
- ASPSCR1 (ASPSCR1 tether for SLC2A4, UBX domain containing)
- ATAD5 (ATPase family AAA domain containing 5)
- BBS1 (Bardet-Biedl syndrome 1)
- BCAS4 (breast carcinoma amplified sequence 4)
- BCCIP (BRCA2 and CDKN1A interacting protein)
- BEX4 (brain expressed X-linked 4)
- BMERB1 (bMERB domain containing 1)
- BRIP1 (BRCA1 interacting DNA helicase 1)
- C10orf88 (chromosome 10 open reading frame 88)
- CAPG (capping actin protein, gelsolin like)
- CHAF1B (chromatin assembly factor 1 subunit B)
- CISH (cytokine inducible SH2 containing protein)
- CLDN4 (claudin 4)
- CLDND1 (claudin domain containing 1)
- CLK1 (CDC like kinase 1)
- CLK3 (CDC like kinase 3)
- CYB561D2 (cytochrome b561 family member D2)
- CYB5R4 (cytochrome b5 reductase 4)
- DCAF17 (DDB1 and CUL4 associated factor 17)
- DEAF1 (DEAF1 transcription factor)
- DNAJB14 (DnaJ heat shock protein family (Hsp40) member B14)
- DNAJC24 (DnaJ heat shock protein family (Hsp40) member C24)
- DTWD1 (DTW motif tRNA-uridine aminocarboxypropyltransferase 1)
- FBXL4 (F-box and leucine rich repeat protein 4)
- FCHSD2 (FCH and double SH3 domains 2)
- FMO4 (flavin containing dimethylaniline monoxygenase 4)
- FZD6 (frizzled class receptor 6)
- GABPB1-IT1 (GABPB1 intronic transcript)
- GALK1 (galactokinase 1)
- GMEB1 (glucocorticoid modulatory element binding protein 1)
- GNAI2 (G protein subunit alpha i2)
- GTF2I (general transcription factor IIi)
- ID1 (inhibitor of DNA binding 1)
- IFT81 (intraflagellar transport 81)
- ITPRID2 (ITPR interacting domain containing 2)
- JMJD1C (jumonji domain containing 1C)
- KIAA0753 (KIAA0753)
- LINC00115 (long independently transcribed non-coding RNA 115)
- LYPD1 (LY6/PLAUR domain containing 1)
- LZTR1 (leucine zipper like post translational regulator 1)
- MAGEF1 (MAGE family member F1)
- MANEA (mannosidase endo-alpha)
- MEIS1 (Meis homeobox 1)
- METTL16 (methyltransferase 16, RNA N6-adenosine)
- MTCL1 (microtubule crosslinking factor 1)
- NECAB3 (N-terminal EF-hand calcium binding protein 3)
- NR1H2 (nuclear receptor subfamily 1 group H member 2)
- NR1H3 (nuclear receptor subfamily 1 group H member 3)
- NUDT2 (nudix hydrolase 2)
- ODF2 (outer dense fiber of sperm tails 2)
- OSGEPL1 (O-sialoglycoprotein endopeptidase like 1)
- PARD6A (par-6 family cell polarity regulator alpha)
- PCDHB3 (protocadherin beta 3)
- PDP1 (pyruvate dehydrogenase phosphatase catalytic subunit 1)
- PDZRN3 (PDZ domain containing ring finger 3)
- PGD (phosphogluconate dehydrogenase)
- PIGH (phosphatidylinositol glycan anchor biosynthesis class H)
- PIGL (phosphatidylinositol glycan anchor biosynthesis class L)
- PIM2 (Pim-2 proto-oncogene, serine/threonine kinase)
- PLD3 (phospholipase D family member 3)
- POLD3 (DNA polymerase delta 3, accessory subunit)
- PPIP5K1 (diphosphoinositol pentakisphosphate kinase 1)
- PRKX (protein kinase cAMP-dependent X-linked catalytic subunit)
- RBL1 (RB transcriptional corepressor like 1)
- RMND1 (required for meiotic nuclear division 1 homolog)
- S100A6 (S100 calcium binding protein A6)
- SGPP1 (sphingosine-1-phosphate phosphatase 1)
- SH2B3 (SH2B adaptor protein 3)
- SH3GLB2 (SH3 domain containing GRB2 like, endophilin B2)
- SLC12A5 (solute carrier family 12 member 5)
- SLC1A5 (solute carrier family 1 member 5)
- SLC20A2 (solute carrier family 20 member 2)
- SLC27A6 (solute carrier family 27 member 6)
- SLC35F5 (solute carrier family 35 member F5)
- SNAPC2 (small nuclear RNA activating complex polypeptide 2)
- SNRNP40 (small nuclear ribonucleoprotein U5 subunit 40)
- SPIDR (scaffold protein involved in DNA repair)
- STK16 (serine/threonine kinase 16)
- STT3A (STT3 oligosaccharyltransferase complex catalytic subunit A)
- SYTL2 (synaptotagmin like 2)
- THOP1 (thimet oligopeptidase 1)
- THUMPD2 (THUMP domain 2 tRNA and snRNA guanosine methyltransferase)
- TMEM131L (transmembrane 131 like)
- TMEM185B (transmembrane protein 185B)
- TRPC4AP (transient receptor potential cation channel subfamily C member 4 associated protein)
- TSPAN1 (tetraspanin 1)
- UBXN8 (UBX domain protein 8)
- USP6NL (USP6 N-terminal like)
- ZBTB48 (zinc finger and BTB domain containing 48)
- ZC3H12A (zinc finger CCCH-type containing 12A)
- ZNF253 (zinc finger protein 253)
- ZNF281 (zinc finger protein 281)
- ZNF324 (zinc finger protein 324)
- ZNF7 (zinc finger protein 7)
- ZNF816 (zinc finger protein 816)
